# D-(+)-Glucose

Organism: Homo sapiens
Source: Harmonizome dataset DeepCoverMOA Drug Mechanisms of Action
Set type: drug perturbation
Association: gene-small molecule associations by differential expression of gene following small molecule perturbation
Measurement: protein expression by mass spectrometry

High expression (99):
KIAA0825 KMT2B TM7SF3 PPFIBP1 ZCCHC14 ADCY10 MSX2 SLC41A3 SMAD1 ZNF776 BMPR1A FAM117A ZNF263 ATXN1L KLHL29 SDR16C5 GSTZ1 CPE PLK4 SMARCA2 ACTL8 ADGRF1 UNC13C HSH2D VIM
PLXNB1 DIXDC1 GAS2L1 METRN CTNND2 POLE3 PPIL2 PCSK9 SHROOM1 DST VCPKMT RGPD8 ALG13 RNF6 ENTR1 YDJC TM7SF2 ZGRF1 CUL9 ZG16B ETV6 PDE4DIP DENND5A C6orf136 RILPL2
PEMT CCSER1 RTL6 TMEM175 GKAP1 RCBTB1 RFTN1 TCEA3 ANKRD39 GALNT11 LTO1 CHST7 PEX16 COMMD2 ZNF200 PMS1 MITD1 ATAD5 MSL3 TNFAIP1 ELK1 GRB14 AMMECR1L TCEA2 ST3GAL6
GRK6 SNAPC1 IFT22 FABP6 ZNF92 STARD13 RIPK4 ZNF799 PDGFC MYH2 POP5 ZNF511 VAMP8 COX10 CYP2U1 GPR108 ANK2 E2F7 ENC1 CROCC2 FBXO31 MSL2 ABCF1 CCDC150

Low expression (99):
SLC19A2, OASL, CLN8, FAM171A2, HLA-F, B3GNT3, SLC38A7, SLC38A9, TBC1D31, ITGA1, NF1, MRC2, ZSCAN26, CD82, PRRG1, KLF4, ALPK1, FAM219B, NIPSNAP3A, PSMC1, TMSB10, SLC2A3, ATP6V0A1, LRRC58, KATNBL1,
ABCD1, MAP3K12, SEMA3B, PIP, SERPINE1, ZNF189, ZBTB8A, CTHRC1, GUCD1, CDC42EP2, DUSP5, ATE1, UCHL5, SGSH, S100A14, MAP2, EIF2B4, SLC6A8, GRID1, CCNI, KLHDC8B, ARHGEF4, UBL7, C4BPA, CCDC9B,
ATXN7L1, RPP21, CDCA3, ZFP36, GAREM1, MPV17, SIGIRR, SERF2, CEP112, ZBTB14, HBA1, C19orf25, TMEM160, PABPC1, NPTXR, DMXL2, WSB1, ADCK5, NFE2L2, TPM1, MED8, BLOC1S5, ICOSLG, NMNAT3, RPAIN,
IGFBP6, ISCA2, ATG2A, PDK1, KCTD6, LTN1, DCLRE1C, RTN1, METTL26, PCNX1, MCRIP1, FBXO41, WDR20, PSEN1, ADIRF, METTL25, ATP6V1F, IMMP2L, ABTB3, ZNF428, DENND4B, ATG10, TLE1, B4GALT4

Link: https://pubchem.ncbi.nlm.nih.gov/compound/79025
